# Adenine_A-427

Organism: Homo sapiens
Source: Harmonizome dataset Tahoe Therapeutics Tahoe 100M Perturbation Atlas
Set type: drug perturbation
Association: gene-drug perturbation associations by differential expression of gene following drug perturbation
Measurement: gene expression by RNA-seq

Adenine perturbation in A-427 cell line (Tahoe Therapeutics)

Increased expression (100):
- SEMA3A (semaphorin 3A)
- NLGN1 (neuroligin 1)
- SCD (stearoyl-CoA desaturase)
- HMGA2 (high mobility group AT-hook 2)
- SERPINB2 (serpin family B member 2)
- PITPNC1 (phosphatidylinositol transfer protein cytoplasmic 1)
- ACTG1 (actin gamma 1)
- MMP12 (matrix metallopeptidase 12)
- SEMA3C (semaphorin 3C)
- ERO1A (endoplasmic reticulum oxidoreductase 1 alpha)
- EHBP1 (EH domain binding protein 1)
- CUBN (cubilin)
- NHSL1 (NHS like 1)
- YAP1 (Yes1 associated transcriptional regulator)
- BCHE (butyrylcholinesterase)
- MAP1B (microtubule associated protein 1B)
- LRRTM4 (leucine rich repeat transmembrane neuronal 4)
- DCBLD2 (discoidin, CUB and LCCL domain containing 2)
- EGR1 (early growth response 1)
- ANK2 (ankyrin 2)
- CUX1 (cut like homeobox 1)
- PCDH7 (protocadherin 7)
- AKAP12 (A-kinase anchoring protein 12)
- MACF1 (microtubule actin crosslinking factor 1)
- RIMS2 (regulating synaptic membrane exocytosis 2)
- POTEF (POTE ankyrin domain family member F)
- AGAP1 (ArfGAP with GTPase domain, ankyrin repeat and PH domain 1)
- HSP90AA1 (heat shock protein 90 alpha family class A member 1)
- OLR1 (oxidized low density lipoprotein receptor 1)
- KCNQ5 (potassium voltage-gated channel subfamily Q member 5)
- RAB7A (RAB7A, member RAS oncogene family)
- ASPH (aspartate beta-hydroxylase)
- NAV3 (neuron navigator 3)
- ITGA2 (integrin subunit alpha 2)
- RASAL2 (RAS protein activator like 2)
- ROBO2 (roundabout guidance receptor 2)
- DPYD (dihydropyrimidine dehydrogenase)
- JMJD1C (jumonji domain containing 1C)
- SMURF2 (SMAD specific E3 ubiquitin protein ligase 2)
- ASAP1 (ArfGAP with SH3 domain, ankyrin repeat and PH domain 1)
- TPM3 (tropomyosin 3)
- EIF4G1 (eukaryotic translation initiation factor 4 gamma 1)
- ADIPOR2 (adiponectin receptor 2)
- P4HB (prolyl 4-hydroxylase subunit beta)
- MTAP (methylthioadenosine phosphorylase)
- CCN2 (cellular communication network factor 2)
- TPM4 (tropomyosin 4)
- PMEPA1 (prostate transmembrane protein, androgen induced 1)
- HSPA8 (heat shock protein family A (Hsp70) member 8)
- DOCK1 (dedicator of cytokinesis 1)
- RABGAP1L (RAB GTPase activating protein 1 like)
- MSRB3 (methionine sulfoxide reductase B3)
- CANX (calnexin)
- EIF4G3 (eukaryotic translation initiation factor 4 gamma 3)
- ATP9A (ATPase phospholipid transporting 9A)
- EXOC4 (exocyst complex component 4)
- THSD4 (thrombospondin type 1 domain containing 4)
- LRMDA (leucine rich melanocyte differentiation associated)
- CDH12 (cadherin 12)
- MKI67 (marker of proliferation Ki-67)
- SETX (senataxin)
- ETV6 (ETS variant transcription factor 6)
- ANKS1B (ankyrin repeat and sterile alpha motif domain containing 1B)
- PRH1 (proline rich protein HaeIII subfamily 1)
- IPO7 (importin 7)
- TMEM41B (transmembrane protein 41B)
- PRDX1 (peroxiredoxin 1)
- OSMR (oncostatin M receptor)
- AGO2 (argonaute RISC catalytic component 2)
- CALR (calreticulin)
- TUBA1B (tubulin alpha 1b)
- LPP (LIM domain containing preferred translocation partner in lipoma)
- BRI3BP (BRI3 binding protein)
- PRKCE (protein kinase C epsilon)
- PDGFC (platelet derived growth factor C)
- BABAM2 (BRISC and BRCA1 A complex member 2)
- SRGAP1 (SLIT-ROBO Rho GTPase activating protein 1)
- BNIP3 (BCL2 interacting protein 3)
- LOC102724023 (glutamine amidotransferase class 1 domain containing 3B)
- DST (dystonin)
- SPATS2 (spermatogenesis associated serine rich 2)
- EGFR (epidermal growth factor receptor)
- IMMP2L (inner mitochondrial membrane peptidase subunit 2)
- COL5A2 (collagen type V alpha 2 chain)
- GCG (glucagon)
- RRM2 (ribonucleotide reductase regulatory subunit M2)
- NR5A2 (nuclear receptor subfamily 5 group A member 2)
- FTH1 (ferritin heavy chain 1)
- MAP1LC3B (microtubule associated protein 1 light chain 3 beta)
- TRIO (trio Rho guanine nucleotide exchange factor)
- DIAPH2 (diaphanous related formin 2)
- L3MBTL4 (L3MBTL histone methyl-lysine binding protein 4)
- KDM4C (lysine demethylase 4C)
- EIF2AK2 (eukaryotic translation initiation factor 2 alpha kinase 2)
- MTHFD1L (methylenetetrahydrofolate dehydrogenase (NADP+ dependent) 1 like)
- SMC1A (structural maintenance of chromosomes 1A)
- AFF4 (ALF transcription elongation factor 4)
- TAS2R14 (taste 2 receptor member 14)
- PARD3B (par-3 family cell polarity regulator beta)
- ATP2A2 (ATPase sarcoplasmic/endoplasmic reticulum Ca2+ transporting 2)

Decreased expression (100):
AREG, VIM, TMSB10, SLC2A3, PCBP2, RPS27A, UBC, HSP90AB1, NPM1, RPL23, HNRNPA2B1, PTMA, EEF2, EIF4A2, BIRC6, NUCKS1, FXR1, ZBTB20, CELF2, CPOX, MYL12B, MED13L, KDM3A, PUM2, ARL6IP1,
ZNF292, ATP5F1B, CXADR, RPLP2, RPL19, MDM2, MGAT4C, MARCHF6, ECT2, FTL, ARHGAP12, NAP1L1, PABPC1, ANKRD12, RPS3, NIPBL, TAF1D, NEK7, HNRNPH1, USP34, XPO1, BRWD1, EIF1, PRRC2C, ALDH1A1,
SYT1, YBX1, RPL26, KLHL24, ERBB4, CHD1, EDN1, GSK3B, PCM1, CNRIP1, KIF5B, PNISR, CCNL1, EGLN1, RPS12, RBM27, NCOR1, SPAG9, RBPJ, OXR1, TNPO1, NF1, TXNRD1, LUC7L3, RAD21,
VAPA, AHNAK, RAB1A, EIF4A1, SMARCC1, TOP2A, CEP192, PDK4, RPL8, MON2, CRISPLD1, RICTOR, USP15, ADAM17, CCNI, PPP2R2A, RPS21, ADGRG6, OGA, MLLT10, TFG, BCAS3, RPS19, CLDN1, CAMTA1
